Organism: Rattus norvegicus
Source: Enrichr library TG GATES 2020
Set type: genes differentially expressed in rat or human cells and tissues after a compound
Resource: https://toxico.nibiohn.go.jp/english/

Genes (319):
Aacs, Abca1, Abhd5, Abracl, Ackr4, Ackr5, Acot9, Acsm5, Actn1, Adam1a, Adamts7, Adprm, Agap3, Aif1, Akr1d1, Ammecr1l, Anks1a, Anks4b, Ap1s2, Ap3m1, Apol9a, Por, Arhgap42, Arhgap6, Armc9,
Asph, Asphd2, Atp2b2, B4galt1, Bag2, Baiap2, Bbs2, BCL2A1A, Bcl6, Bloc1s6, Bmf, Btbd2, Casp12, Cc2d2a, Ccnd2, Cd14, Cd300a, Cd5l, Cd63, Cdadc1, Cdh2, Cds1, Cebpb, Cemip, Cep295,
Cgn, Chordc1, Cish, Cklf, Clcn6, Cldn25, Cldn3, Clec4a1, Cnn3, Cobl, Cpa3, Crb3, Crnkl1, Crybg2, Csgalnact1, Cxcl1, Cyb561a3, Cybb, Dact1, Dclre1a, Ddit4, Ddx17, Det1, Dnajc12, Dusp1,
Edc3, Ednra, Ednrb, Efna5, Eif4e3, Elovl2, Enc1, Enpp5, Esrrg, Etv3, Eva1a, Evc, Exosc3, Extl1, Fabp12, Fam111a, Fam151b, Fam167b, Fdft1, Fkbp4, Flii, Fnip2, Frk, Frzb, Fyb1,
Fyn, Fzd1, Gbp2, Ggta1, Gls, Glyctk, Gpd1l, Gprc5c, Grb10, Gsap, Gzma, Hemgn, Hmgcs1, Homer1, Hpgds, Hps6, Hsd17b7, Hspb1, Icam2, Id4, Idi1, Ier3, Ifgga2l1, Ifit3, Ifngr2,
Ift25, Igfbp1, Igip, Igsf6, Igtp, Insig1, Ip6k2, Irf1, Irf2bp2, Irf6, Irf9, Irs3, Itgb5, Itsn1, Kank1, Kif16b, Klf10, Klf12, Klf2, Krt79, Large1, Lgals2, Lilra5, Lims2, Lin7a,
Lmo7, LOC102553541, LOC102554026, LOC102555400, Lrrc4c, Lrrc8c, Lss, Ly86, Lyst, Macir, Magi3, Man1a2, Mapre3, Mcu, Mdfic, Meis1, Metrnl, Mllt3, Msmo1, Msra, Mtrf1l, Mturn, Mvd, Mx2, Myo18a,
Nek1, Nfe2, Nfil3, Nfkbia, Nfkbiz, Nmi, Nr0b2, Nr3c1, Nt5e, Nudt4, Oaf, Onecut1, Or7d11b-ps1, Orai3, Osbpl11, P2rx7, P2ry14, P4ha1, Pabpc1l2a, Pabpn1, Pals2, Paqr7, Parp9, Pdcd4, Per3,
Phactr1, Phldb2, Phtf2, Pkdcc, Plce1, Plcxd2, Pld4, Plekhb1, Plin2, Pltp, Pmepa1, Pnrc1, Poglut3, Pold3, Pou2f1, Ppp1r15b, Ppp2r5e, Prdm10, Proser2, Prpf38b, Prps2, Prss23, Prxl2c, Psd3, Psmb9,
Ptgs1, Pum2, Pycard, R3hdm2, Ralgps2, Rasgef1b, Rb1, Rbm4b, Rcan2, Rcbtb2, Rchy1, Reps2, RGD1559600, Rhd, Rin2, Ripk4, Rnls, Rps6ka3, Rsrp1, Rtn4, Senp7, Serf1, Sesn2, Sfi1, Sgk1,
Sh3bgrl3, Shank2, Siah2, Sik3, Slc10a2, Slc12a7, Slc13a4, Slc17a1, Slc19a2, Slc1a4, Slc22a23, Slc29a1, Slc38a2, Slc39a10, Slc46a3, Slc4a1, Slc7a7, Smad3, Smc6, Smurf2, Snx16, Sos2, Sox6, Spata13, Spink1,
Spon2, Srpk3, St3gal6, Stat1, Sv2b, Tada1, Tardbp, Tbc1d14, Tbc1d9, Tbl1x, Tcf7l2, TCPM1, Tex30, Tfpi2, Thnsl1, Thoc5, Tifab, Timp3, Tmcc3, Tmem140, Tmem164, Tnfaip3, Tnfaip8l1, Tob2, Tppp,
Trmt10b, Tsc1, Tsc22d1, Tsc22d3, Ttc8, Tut4, Tyw1, Uba7, Ube2h, Vcl, Wipf1, Xiap, Zbtb4, Zfand3, Zfp518a, Zfp800, Zfpm1, Zhx2, ZNF638

Gene list: 6hr triazolam
